Set: CRCGN015_MCF10A.WT.HP_24H:D07
Species: Homo sapiens
Database: Harmonizome dataset Carcinogenome Chemical Perturbation Carcinogenicity Signatures
Description: 2,4-dinitrotoluene 99.96 um perturbation at 24 h in MCF10A.WT.HP (Carcinogenome)
Set type: small molecule perturbation
Association: gene-small molecule perturbation associations by differential expression of gene following small molecule perturbation
Measurement: gene expression by L1000 assay

Increased expression (39):
ZNF586, PMAIP1, IDE, SQOR, TIMM17B, DFFA, VGLL4, ZNF587B, DENND1A, ZNF551, CHP2, ZNF134, GRB7, PTGS2, CRELD2, MYL9, CENPE, KRT1, PMCH, TMEM50B, RTN2, PAF1, ZNF304, KLF3, GAR1,
YTHDF1, SNAP29, SLC25A13, ADSS2, KRT2, PDE6H, COL3A1, TERT, COL1A2, TESK1, SCGB2A2, ARID5B, ANKRD55, CCDC68

Decreased expression (24):
CD81, STXBP2, PPIC, MTERF3, MSMO1, IFRD2, NPC2, TKT, CREG1, BASP1, RAMP1, RDH11, RNF220, SNX24, HSPA1A, NTM, CCNO, LACTB2, C1QTNF3, ARGLU1, STK26, TBC1D3G, NDUFAF3, CTR9
